TMEM169
Homo sapiens, Harmonizome dataset CM4AI KOLF21J CRISPRi Gene Perturbation Atlas

transmembrane protein 169.  (NCBI Entrez Gene Database, 92691)

Set type: gene perturbation
Association: gene-gene perturbation associations by differential expression of gene A following perturbation of gene B
Measurement: gene expression by RNA-seq

Increased expression (234):
SIX1 PRICKLE4 CABP4 BTC MUC6 TSGA13 RAX CCNB3 DUSP15 CSTL1 CACNA1I CD19 ADGRE3 ROBO4 HLX FAM90A26 UPK3A COL20A1 RASL10A NKAPL PARP3 SLC6A1 FAM167A NIPSNAP3B GFAP
SULT1A4 NPY5R OR6A2 MROH6 ADAT3 S100A1 CRYGA AVP MPO KLLN SP9 CHRNA10 CRX CRH SMIM5 MFAP4 MFAP5 KCNMB1 SLC39A4 SPRR1B NRROS NOTUM C1orf141 LRRC10B LCN15
GPAT2 COXFA4L3 TRAPPC3L GPR35 ADGRG3 CXCL13 ABCC11 TMPRSS3 MYPN FCMR CSAG2 SDR16C5 BEND2 GBP5 DDC EPCIP CIMAP1D SMIM31 LHFPL7 ODAPH DIPK1C SPACDR RTL9 LORICRIN SQOR
HNF1B WNT9B PINLYP TUBA3D PRB2 MTNR1B IL12RB1 ACTL8 LIPF IZUMO1 HBA2 NDRG1 CFHR1 IRF4 SNX20 CHRD SAMD11 CNTFR PIWIL2 C1QL4 GDF10 IL4 HAPLN2 DNASE2B NR1I3
CBLN3 XPNPEP2 AGR2 OR56A4 KCNA6 CST1 EFCAB9 THTPA KCNS1 BTNL3 S100Z HSPA1L CLIC5 TRIM7 IER5L CLRN2 OR1B1 KRT16 KRT17 SMIM22 C17orf107 TIGIT MYF5 GOLGA6D C11orf16
MAMLD1 SLC38A3 CD27 KLHDC1 ESPNL ZNF831 BHLHA15 GOLGA8R CCDC170 ITGAD ZGLP1 GLB1L2 CAGE1 SCGB1D4 P2RX2 SIAH3 C20orf144 HLA-DQA2 LY96 ITGB7 RIPPLY2 ITGAL PLGLB2 TMEM88 TAS2R46
GREB1L ANXA8 NELL1 NANOS3 HHIPL2 KCNJ15 TMPRSS15 PTPN7 MFN1 PLGLB1 NLRP9 TWIST1 SCIN CYP17A1 KRTAP5-2 C9orf50 VPREB3 ICAM2 ERP27 MMP1 PANO1 CROCC2 SIRT4 BAIAP3 C12orf60
USP45 SRRM2 ELF2 CFAP43 PHEX SHTN1 LZTR1 HS3ST3B1 BTN2A1 BLTP3A CHMP4C NLGN1 SSX2IP GRAPL SPATA31G1 ADRA2A RAB36 WDR75 EPN2 ITGA10 PIH1D2 FNIP1 ECD PRPF6 SNX10
ZNF841 TRMT61B POLR2K ENDOV METTL24 RABL3 TMEM35A CACYBP CABLES1 CLDN6 ETS1 NRDE2 PTPRM SMPD2 ZNF224 FAXDC2 SLC35B4 HECTD3 KCNH5 PLPP5 SEC23IP SCLY CCNJ ABI2 KMT2D
TARBP1 ANKRD40 SC5D DTX1 TMEM14A SAMD14 FAM117B GRHL1 LMO3

Decreased expression (118):
FAM89A, HTR4, KIRREL2, SRL, PCDHA3, IFIT3, STBD1, NACA2, CLPSL1, TCEA3, DNAJC18, TBXAS1, ANXA1, ANKRD34A, CIART, SLC39A5, OR2B6, ITIH4, SPINK1, IQSEC3, IRX4, ICAM4, SCG2, H3C13, C1QTNF1,
CELA2A, NT5C1B, UBXN10, SGSM3, HSD11B1, TMOD4, SLC7A14, GOLGA6L7, VEGFD, CCDC198, SPACA9, TNFRSF12A, PIRT, VSTM5, ADPRH, RELN, GRIN3A, L3MBTL3, RRBP1, TMEM233, RUNDC3B, BMP4, LRRTM1, ARC, TARS1,
TJP2, HACD3, LARP1, PRPF39, EBLN2, RBM11, TBL1X, DDX52, TRIM4, PDHA1, ZNF638, TMEM79, MRPS18A, KIAA1328, CUEDC2, CBS, C17orf75, TSBP1, VCP, CENPV, TSSK3, HPS6, MSH3, BCAP31, CMTM7,
VPS28, RO60, EPHX4, C2orf81, ACKR4, SMG9, CDA, SACK1F, IGSF9, SGTA, TPX2, DNAJC15, SLCO3A1, ZC3H18, MCCC1, ARL3, RPS21, PITRM1, SYCP2L, RAD51, TSHZ2, VWA1, RAB33A, ATP2B2, JPT2,
TGFB1, FAABTP, GTF3C2, UNKL, SEMA4D, CYSTM1, BCL6, IVD, CSNK2B, CWC22, TMEM266, PDXK, TM9SF2, ABHD18, FASTKD2, YPEL3, FOXRED2, RPL3
